CPC019 VCAP 24H-BRD-K96076993-10.0
Homo sapiens, Enrichr library LINCS L1000 Chem Pert

Set type: genes differentially expressed after treatment with a drug or compound
Resource: https://clue.io/

Up-regulated or higher (22):
- AASS (aminoadipate-semialdehyde synthase)
- AKT1 (AKT serine/threonine kinase 1)
- ARHGAP12 (Rho GTPase activating protein 12)
- ATN1 (atrophin 1)
- BAIAP2 (BAR/IMD domain containing adaptor protein 2)
- BET1 (Bet1 golgi vesicular membrane trafficking protein)
- C11orf71 (chromosome 11 open reading frame 71)
- CASP6 (caspase 6)
- CCNA2 (cyclin A2)
- CDKN2D (cyclin dependent kinase inhibitor 2D)
- CLEC16A (C-type lectin domain containing 16A)
- COX7A2 (cytochrome c oxidase subunit 7A2)
- ICAM2 (intercellular adhesion molecule 2)
- IL17RC (interleukin 17 receptor C)
- MELK (maternal embryonic leucine zipper kinase)
- NQO2 (N-ribosyldihydronicotinamide:quinone dehydrogenase 2)
- PPP2R5B (protein phosphatase 2 regulatory subunit B'beta)
- PRCP (prolylcarboxypeptidase)
- PTK2B (protein tyrosine kinase 2 beta)
- SKIC2 (SKI2 subunit of superkiller complex)
- TP53 (tumor protein p53)
- XBP1 (X-box binding protein 1)

Down-regulated or lower (46):
- ADAM5 (ADAM metallopeptidase domain 5 (pseudogene))
- AMD1 (adenosylmethionine decarboxylase 1)
- ANKRD36BP2 (ankyrin repeat domain 36B pseudogene 2)
- ANXA11 (annexin A11)
- ARHGAP25 (Rho GTPase activating protein 25)
- ARSD (arylsulfatase D)
- ATP8B4 (ATPase phospholipid transporting 8B4 (putative))
- C6orf62 (chromosome 6 open reading frame 62)
- CALR (calreticulin)
- CASP3 (caspase 3)
- CDC14B (cell division cycle 14B)
- CDC16 (cell division cycle 16)
- CDK2 (cyclin dependent kinase 2)
- CENPC (centromere protein C)
- CHD3 (chromodomain helicase DNA binding protein 3)
- CHD9 (chromodomain helicase DNA binding protein 9)
- CIAO3 (cytosolic iron-sulfur assembly component 3)
- CLTCL1 (clathrin heavy chain like 1)
- CNOT4 (CCR4-NOT transcription complex subunit 4)
- DNAJC9 (DnaJ heat shock protein family (Hsp40) member C9)
- DOK4 (docking protein 4)
- DSG2 (desmoglein 2)
- DSP (desmoplakin)
- DUSP3 (dual specificity phosphatase 3)
- ELK4 (ETS transcription factor ELK4)
- EML3 (EMAP like 3)
- EXTL1 (exostosin like glycosyltransferase 1)
- FGFR2 (fibroblast growth factor receptor 2)
- FOLH1 (folate hydrolase 1)
- FTSJ1 (FtsJ RNA 2'-O-methyltransferase 1)
- GABRG2 (gamma-aminobutyric acid type A receptor subunit gamma2)
- GMNN (geminin DNA replication inhibitor)
- GUCY1A2 (guanylate cyclase 1 soluble subunit alpha 2)
- HFE (homeostatic iron regulator)
- HGF (hepatocyte growth factor)
- HLA-DQB1 (major histocompatibility complex, class II, DQ beta 1)
- KIFBP (kinesin family binding protein)
- MYL9 (myosin light chain 9)
- NAXD (NAD(P)HX dehydratase)
- NOP14-AS1 (NOP14 antisense RNA 1)
- PIP4K2B (phosphatidylinositol-5-phosphate 4-kinase type 2 beta)
- SEC22B (SEC22 homolog B, vesicle trafficking protein)
- TGFBR2 (transforming growth factor beta receptor 2)
- TIMM17B (translocase of inner mitochondrial membrane 17B)
- TPD52L2 (TPD52 like 2)
- WDR83OS (WD repeat domain 83 opposite strand)
